Organism: Homo sapiens
Source: Enrichr library LINCS L1000 Chem Pert
Set type: genes differentially expressed after treatment with a drug or compound
Resource: https://clue.io/

Up-regulated or higher (231):
ETV5, SLC2A6, CXCL3, PRDX6, AKR1C3, GABRA6, COPS7B, NOP14-AS1, CYP1B1, NBR1, GOLGA1, AOX1, C2CD3, NEU2, FAM174C, ZNF91, COPS8, ADH5, APBB2, COL18A1, GADD45A, CORO1B, AKAP17A, DSTNP2, DGCR8,
ARL4C, ARHGAP28, CPNE3, MCTP1, CRISP1, UBQLN2, TCP11L1, HLA-DRA, PPIG, ACOX1, ZNF814, PRPSAP2, HIGD1B, CRH, AP1S1, FBXL12, MXI1, BBIP1, DHRS12, FST, ACOT9, COPA, AKAP8L, CD58, TMEM97,
TMEM184B, EPS8L1, ELK1, ARMC1, APOE, FOXN3, RASA1, SLC5A6, C2CD2L, PIN1P1, CCHCR1, DNASE1L3, TEK, RIPOR1, PROS1, FAM53C, CCND2, MTF2, SEPTIN6, TAF1A, CD6, DCHS2, NOTCH1, CMAS, TAF7L,
ACLY, BHMT2, GOLGB1, EI24, ITGB4, ASPH, NPPB, CCDC144A, ANGPTL2, BIN3, AKR1C2, MAP3K4, GHR, GTF2E2, PDE3B, CORO1A, BAP1, GRM1, TDRD3, LAP3, FN1, FBXL14, MEIS3P1, OGFOD3, HPRT1,
KIR2DS2, ATP6V0A2, DKK3, BCL7C, KIF18B, UBL4A, PSMG1, MTMR7, BMP15, CCNA2, RARB, ZNF83, CELSR3, CMPK1, FASTKD5, C1QA, PNP, DYRK2, ATXN2L, GNAS, APMAP, FBXO24, F8, CDC14B, PPP2R5D,
DNMT3L, COPZ2, CA5BP1, ALDH1B1, FSHB, HAB1, CA4, LHCGR, ARID1A, ERBB3, KLHL35, ZNF816, EMG1, CHMP4A, NRG1, NOX4, C1QB, NAXD, ATP2B1, GNAQ, COL6A3, DDX31, BRCA2, NFIB, CCND1,
ANGEL2, GUCY1B1, TMEM230, PTK2B, NSUN6, CHERP, GYPA, CACNA1D, ALOX15B, PAGR1, ENPP1, NR3C1, GNAI3, GSC2, ATP6AP2, KCTD14, WASHC3, DCTD, CDKN2A, ZNF813, CCNA1, HDAC6, DKC1, CXCL5, UBE2C,
NPAS2, CYP11A1, EPOR, MPIG6B, EDDM3B, TLR5, LHFPL6, AP1S2, DBH, ZNF355P, DR1, NCR3, AMDHD2, PRCP, LAMA3, C11orf71, VCAM1, CBX3, GRK6, EPB41L1, CTSB, MTERF3, MAP2K2, ACKR4, CALD1,
ENDOU, ITPR1, CCKBR, ABRAXAS2, ADCY9, CDK10, BRIP1, ZNF586, EDA, ADIPOR1, PIGF, ADRA2A, AIMP1, A4GALT, SRCAP, MT1G, APIP, CEP72, STUM, CDK13, ATXN10, DST, RANBP9, FEZ2, CA12,
IGHM, CLDN18, THAP12, REX1BD, C3orf18, NFKB2

Down-regulated or lower (225):
AASDHPPT, ABHD17A, ABL2, ACSBG1, ACTR5, ACVR1, ADCY1, ADD3, ADGRE3, AGER, AJAP1, AKT3, ALG12, ALMS1, ALOX5AP, ALX3, AMACR, AMIGO2, ANKRD12, AP1M2, AP2S1, APAF1, APEH, APPBP2, ARHGAP25,
ARHGAP33, ARHGAP35, ARHGEF40, ARL3, ARMC8, ASB1, ASGR1, ASMT, ASNS, ATP2A3, ATP6V1C1, ATP6V1D, ATRX, AVPI1, BHLHE40, BLCAP, BLK, BMP1, BMP5, BMP7, BOP1, C2CD2, CACNB1, CADM4, CALML3,
CALY, CAMK2G, CASK, CASP10, CCL18, CCNB2, CCNP, CD207, CD209, CD52, CDC14A, CDC14B, CDH18, CDH6, CDK19, CDK5RAP3, CDKL5, CDKN1C, CDV3, CENPE, CHCHD7, CHL1, CHRNA4, CHRNG, CIRBP,
CLEC7A, CNOT7, COA1, COL4A6, COMMD4, CROCC, CROCCP3, CRYBB1, CSPG5, CTAG2, CTSE, CX3CR1, CYLD, CYP1A1, DAXX, DCK, DDOST, DDR1, DDX4, DEGS1, DENR, DGKA, DICER1, DLEC1, DMAC2L,
DNASE2, DSCC1, DUSP4, EED, EFNA4, EHBP1, EIF3M, EIF5A, ELF4, EPHA4, EPHB1, EPHB6, ETHE1, EXOSC2, EYA2, FAM13A, FBLN1, FBLN2, FBXO11, FERMT2, FEV, FGF18, FHL1, FKBP1A, FLJ11292,
FLRT2, FOSL1, FTSJ1, FZD1, GABRP, GABRR2, GALE, GAPDH, GGCX, GH1, GK, GLOD4, GMIP, GORASP2, GPR161, GPR65, GRAMD1B, GRM4, GTF2A1, GYPA, H2AC8, H2AZ2, H2BC8, HAX1, HBB,
HBQ1, HILPDA, HLA-DMA, HNRNPU, HOMER3, HOXC4, HROB, HS3ST3A1, IFNA14, IFNA16, IL1A, IL6, ILK, JMJD6, JPT2, KCNK15, KIF14, KNG1, KNL1, LINC00574, LINC01565, LSR, LYRM1, MMP2, MRM2,
MTCL1, MVB12B, MYBL2, MYL9, NALF2, NENF, NIPSNAP1, NMT1, NOSIP, NRF1, NUDT21, NUP133, OXCT1, PCM1, POLD4, POLG2, PPAN, PSME2, PTPRC, RAB21, RFC2, RFX5, RITA1, RLBP1, RPN1,
RPS6, RUVBL1, S100A13, SCRN1, SH3BP5, SLC25A16, SLC25A46, SMAD3, ST7, STAT5B, TACC2, TCERG1, TEX264, TIMM17B, TMCO1, TOP2A, TOX4, TRAPPC6A, TSSK2, TUBB6, UBE3B, UTP25, VPS72, ZC2HC1C, ZNF395

Set: CPC002 PC3 24H-vorinostat-10.0
